Amtolmetin-Guacil
Homo sapiens, Enrichr library LINCS L1000 Chem Pert Consensus Sigs

Set type: genes differentially expressed after treatment with a drug or compound
Resource: https://maayanlab.cloud/sigcom-lincs/#/Download

Up-regulated or higher (248):
COG7, GZMB, CLGN, ATAD2, CXCL11, SNRPB, DES, HLTF, BOP1, SSX1, VWF, ARNT2, G6PD, SVIL, APOC2, C3, KCNMB1, RPS4Y1, EXOSC4, IDO1, RSL1D1, IL7R, SPARC, TGM2, NUP107,
MAGEA6, MAGEA3, LRIG1, C1QB, GUCY1A1, SNX10, LAMA4, ITGB2, LAT2, ADGRE5, COCH, RBM38, GZMK, RANBP1, CPE, RGS1, ADSL, PTPRF, NOP56, TGFBI, KCNMA1, HMGCS2, KRT18, PRKCA, GZMA,
HAT1, ADARB1, CCR7, PRKCH, FOXF1, PER3, CAVIN1, HMBS, NR3C1, GALNT7, MCM3, MRPL40, CTPS1, CDH6, INHBB, PSMD10, CCNA2, TMEM158, MCTP1, TARP, STOM, GIMAP4, DOP1B, SLC2A5, VAV1,
SMCO4, GBP1, PON3, ATP6V0E2, EFEMP1, PAX5, GZMH, LGALS1, CCL4, CCT2, CD96, GNG10, XCL1, DEFA5, PLA2G4A, MET, KLRC3, KMO, GPD1L, E2F2, GPR18, ANPEP, EML4, SPOCK1, NMU,
GIMAP6, KCNJ16, ID1, CPVL, NETO2, SRC, ADAMDEC1, ACLY, CSGALNACT1, SLC22A4, IFRD2, SINHCAF, ITGAE, APOC1, ABCC4, GNAS, PLOD2, RAD51C, GALNT12, TNFRSF9, NRP1, COL4A2, NUCKS1, TYMS, TIMM9,
CNN1, KYNU, TARBP1, C1QA, MGAT2, PRMT1, PLCB1, GRWD1, SAMSN1, AXL, RHOBTB3, CD48, ASAP1, LAMC1, IFNG, C2CD5, TIMM22, CHMP6, MYBPC1, CD8A, RAB21, NBL1, S100A2, KLRK1, CYCS,
PCP4, RGS10, COL5A1, SMURF2, CA2, SOX11, NDRG3, ACTG2, PI3, EIF1AY, ARFGAP3, FHL1, MEIS1, MB, RTN1, SLC7A5, UBE2C, SERPINE2, TGFB1, HBD, PTGER4, CAPG, SLC16A1, DUSP2, NKX3-1,
UQCR10, TSPAN4, RBM3, LEF1, GRIA2, DDX3Y, EPHB2, AKR7A2, IL18, NME4, KCNN4, TGFBR2, CDKN3, FAM216A, CCL5, PCNA, IL2RB, DLD, PRR7, NPM3, CRTAM, MXRA7, NELFCD, NPY, CXCL10,
TFEC, P2RX5, PPP2R3C, ST6GALNAC2, SOX9, GPX3, USP9Y, CXCL9, OTULINL, ACTC1, NR4A3, NME1, PDLIM3, GSDME, NUSAP1, BIRC5, NR4A1, CTSW, PRF1, TUBD1, SLC4A1, PLAC8, DHRS11, PDE8B, VEGFC,
CHN1, LY86, PTTG1, ODC1, KIF20A, CD40, MPZL2, MLF1, IL27RA, GABRE, RFC2, MMP9, GPR65, PRAME, SLC2A4RG, TNNT1, RNASE6, KDM5D, FKBP10, PRELID3B, LMNB1, HLA-DMB, PRKAA1

Down-regulated or lower (243):
ABCC5, ADD3, AGL, AGTPBP1, AHCYL2, ALDH2, AMDHD2, AMOTL2, ANK2, ANK3, ANKRD11, ANKRD12, ANO1, APBB2, APOD, ARHGAP29, ARHGAP32, ARMCX1, ASS1, ATF3, AZU1, BAALC, BAD, BGN, BMP2,
BRD2, BTG2, CALCA, CD55, CDKN1A, CEACAM6, CEP57, CERS6, CFH, CHAC1, CIAO3, CILP, CLDN10, CLEC11A, CNOT4, COL14A1, COL1A1, COL2A1, COX7A1, CRABP2, CRIP1, CTH, CTSD, CTSE, CXCL1,
CXCL2, CXCL3, CXCL8, CYB5R2, CYBA, DAPK1, DCLK1, DCN, DDAH1, DDX3X, DNAJB2, DNAJB9, DNAJC6, DOCK9, DOK5, DSP, ECM2, EFHD1, EHD3, EIF5, ELANE, ELF1, EMP1, EPS15, ESR1,
EVA1B, EZR, FAM110B, FBLN5, FBXO2, FBXO28, FBXW7, FLG, FLRT3, FUT8, GAB2, GABRP, GAS6, GNAI1, GULP1, HAL, HECA, HGF, HMBOX1, HMOX1, HOPX, HOXB6, HOXC6, HS3ST2, HSD17B2,
HSD17B4, HSPA1A, ID2, IDE, IFI27, IFI6, IL1R1, INSR, IPO13, IRF7, IRS1, IRS2, IRX5, ISLR, ISOC1, ITM2C, JADE3, JAK1, KDM6A, KIF1A, KLC1, KLF6, KLHL21, KLK10, KRT15,
KRT19, KRT2, LAMA2, LHPP, LMCD1, LPAR2, LTBP2, LUM, MAGED2, MAMLD1, MAOB, MAP1A, MAPKAPK2, MAST4, MBNL2, MFAP3L, MGP, MID1IP1, MOAP1, MPO, MT1M, MX1, MXRA5, MYO5C, MYO6,
N4BP2L2, NAT1, NCOA2, NPDC1, NPY1R, NRN1, NUDT9, NVL, OGA, PAPSS1, PCSK5, PDGFRA, PEG3, PELI1, PGAM1, PIK3C2B, PIR, PLAAT3, PLSCR4, PNKP, PROM1, PRRG1, PRTN3, PSD3, PTX3,
QKI, RAB11FIP1, RAB25, RAPGEF5, RBP4, RCBTB1, REC8, RETREG1, RETREG2, RIPK2, RPS6KA2, RRAGC, RRAGD, RTN3, RUFY3, S100P, SCGB1D2, SCGB2A1, SCGB2A2, SCNN1A, SCUBE2, SECISBP2L, SELENOP, SERINC5, SERPINA3,
SERPINA5, SERPINB1, SFRP4, SFTPB, SFTPC, SLC17A7, SLC1A1, SLC67A1, SMAD3, SMC1A, SMYD2, SPINK1, SPINT2, SRSF5, SST, STAR, STK10, STK26, SWAP70, SYBU, SYT1, TAC1, TBX2, TBX3, TMBIM1,
TPD52, TPP2, TSPAN13, TUBB2B, UCHL1, UGCG, USP6NL, VAMP1, VAMP2, VPS4B, VTCN1, WASL, WDTC1, YPEL5, ZBTB1, ZFAND5, ZNF423, ZNF586
